Alcuronium
Homo sapiens, Enrichr library LINCS L1000 Chem Pert Consensus Sigs

Set type: genes differentially expressed after treatment with a drug or compound
Resource: https://maayanlab.cloud/sigcom-lincs/#/Download

Up-regulated or higher (247):
ABCA8, ABCG1, ABLIM1, ACBD3, ADARB1, ALDH1A1, APOD, AQP1, AQP3, AREG, AZGP1, BCL11B, BEX3, BTBD3, CALML3, CALML5, CASP10, CCT5, CD34, CD36, CDH11, CEACAM5, CEACAM6, CEP76, CHN1,
CILP, CLCA2, CLEC2B, CLEC3B, CLGN, CLIC4, COL10A1, COL15A1, COL17A1, COL3A1, COL5A2, COMP, CORO1A, CPE, CRCT1, CRISP3, CRYBG1, CSK, CST6, CTSK, CWH43, CXADR, CXCL11, CYP26B1, DACH1,
DAPK1, DCN, DDX3X, DFFA, DFFB, DIO2, DKK2, DLC1, DNAJA3, DNAJC12, DOCK4, DPYSL2, DPYSL3, DSC1, DSG1, EAF2, ECM1, EFNA1, EIF1AX, EIF5, ELP1, ENAH, EPB41L4B, EPHX2, ERG,
EXPH5, F2RL1, FA2H, FABP4, FABP5, FAP, FASTKD5, FBLN1, FBLN2, FBN1, FCER1A, FCGBP, FERMT1, FLG, FOXF2, FRZB, FST, FSTL1, GALNT3, GASK1B, GIMAP4, GJA1, GPSM2, GSPT2, GSTP1,
GUCY1A1, HOPX, HPGD, HPGDS, HS2ST1, HSPA4L, HSPA6, HSPH1, ID1, IGF1, IGFBP4, IL13RA2, IL18, INAVA, IRS2, ISLR, ITPRID2, JAM3, KCTD12, KDM6A, KIF11, KIFAP3, KLF5, KLK5, KRT1,
KRT14, LAMB1, LAMP3, LAPTM4B, LEF1, LEPROTL1, LGALS4, LHFPL6, LMO3, LPAR1, LRRC15, LSM5, LUM, MAGED1, MALL, MAP7, MARCKS, MBP, ME2, MERTK, MFAP4, MMD, MMP10, MMP11, MMP2,
MMP7, MRPS16, MSMB, MTRR, MTUS1, NDNF, NEDD9, NFATC3, NPR3, OLFML2A, OLFML2B, P2RY14, PAPOLG, PAWR, PCNA, PCSK1, PDGFD, PEG10, PELI1, PERP, PIP4K2B, PKP1, PKP2, PLA2G2A, PLAC8,
PLS3, PLXDC1, PLXNC1, PMM2, PNMA2, PPP2CB, PPP2R5E, PRDX4, PRMT3, PROS1, PRSS3, PSAT1, PTP4A3, PTPRZ1, RCAN2, RGCC, RIN2, RIPK4, RNASE1, RRP12, S100A2, SCARB2, SCEL, SCG2, SCGB1A1,
SCGB2A2, SCNN1A, SERPINB5, SLPI, SLURP1, SMC1A, SPARCL1, SPINK2, SPINT2, SPRR1B, SPRY1, SRD5A1, STIP1, STXBP1, SUSD5, TACSTD2, TBC1D31, TCEAL9, TCF4, TENT4A, TFEC, THBS4, TIMP2, TIMP3, TLE1,
TLE4, TLR4, TM4SF20, TMEM147, TMEM176B, TMPRSS2, TOMM34, TPD52, TRIM14, TSKU, TSPAN13, TSPAN7, TSPAN8, TXN, UBA1, UBAP2, UBQLN2, VPS72, WLS, ZDHHC11, ZNF395, ZNF750

Down-regulated or lower (246):
SLC27A6, CETN2, ENO2, TGFBI, SLC17A7, ASPH, PDLIM4, HGSNAT, CHI3L1, RAB6B, SSR3, ZNF331, GBE1, TRIOBP, MPPED2, THBD, SDC2, HOOK2, ISG15, HLA-DRB1, RPRM, TNIP1, CD81, PDZK1, CXCL8,
IFITM2, NOTCH2NLA, CDC42, EIF5A, ELOVL2, IFNG, NPHS2, FCGR3B, SIGLEC15, KDM5D, CNN1, EMX2, CCL20, PPIB, PHLDA2, SEMA4C, KIAA0753, ITGA5, RBKS, CNOT4, GPX4, MINK1, DOK5, GPR183, CHP1,
PRDX2, APOA2, GOLGA8H, CST3, CTSW, SP100, G0S2, NREP, LYN, PLSCR1, SLC2A3, ANXA2, CYP2E1, FGF9, WFDC2, CTNNB1, RGS2, CAPN6, ILK, SERPINA3, PHLDA1, ANXA6, ACOX2, AP2S1, NR4A2,
S100A11, TBXA2R, CLDN10, BCL2A1, UFD1, ARL6IP1, CCL4, RPS4Y1, GNG7, HLA-DQA1, TSPOAP1, FOSB, MSRB1, OXTR, NR2F2, EIF1AY, AKAP12, XYLT1, STC1, ALDH2, CCL5, MST1, TRPS1, TMEM47, CFB,
RSRP1, BST2, ADAMTS1, RAB3B, ADM, RASGRP1, RGS4, UCHL1, PTGER3, TIMM22, LITAF, GZMB, RBP4, EPHB2, TNC, DHRS3, SLC25A37, PPP1R16B, NMB, HOXB2, SERPINA1, UBXN6, HS3ST3A1, GAMT, KIF5C,
FGF2, CXCL1, GOLGA8A, IFITM1, EFEMP2, IL17RB, TF, PRB1, GNAS, OPHN1, MDFIC, BID, SUSD4, MDK, DVL3, CHST2, UGCG, INSIG1, PRAME, LIMS2, BMP6, COL2A1, KCNJ15, WDR6, TNS2,
ISYNA1, ITGB3, ID4, IGFBP2, PIK3R1, GBP2, BCL11A, SLC4A1, PEG3, FOXC1, UBQLN4, STUB1, ZYX, ADAM19, CADPS2, CDC42SE1, NME4, HIRA, ATP5MC2, ZNF721, SKAP2, SCD5, PHC3, SLC7A11, DDX3Y,
APOC2, INSR, KRT19, CDH2, DEFB1, LGALS3, MYO5C, AUTS2, GYG1, IFITM3, MAMLD1, PROM1, CHL1, UBE2B, TNFRSF1B, PIP4K2A, ADCY1, NPIPB3, GSTK1, GALNT14, CES3, OBSL1, MFSD1, CLU, AHNAK,
KAT2B, DUSP2, HMG20B, ZMYM2, SLC16A4, UMOD, R3HDM4, GRWD1, RGS1, FAM171A1, SALL1, PLAUR, SLC67A1, SIDT1, FGA, TENT5C, PDIA3, NPY1R, YME1L1, LILRA4, REEP5, CDH3, NME5, GNA11, RASA4,
UBE2E1, DNAJC7, NELL1, ABCG2, IL6, CD8A, AQP9, TPM2, SATB2, USP9Y, RHOC, PECR, ALAS2, ZNF652, KCNJ16, HP, EMP2, MT1E, PRF1, CYBA, ARMCX2
